Gene list: BRD-K81365078_-666_MCF7_6.0_h_10.0_um
Species: Homo sapiens
Database: Harmonizome dataset LINCS L1000 CMAP Signatures of Differentially Expressed Genes for Small Molecules
Set type: small molecule perturbation
Association: gene-small molecule associations by differential expression of gene following small molecule perturbation
Measurement: gene expression by L1000 assay

Increased expression (30):
KRT17, TSKU, TMEM158, CERK, VCAM1, PROM1, RAD23B, SLC7A11, FOSL1, HSPA1A, MTSS1, GCLM, HMOX1, NPR3, NIBAN1, TCFL5, ARNT2, 1060P11.3, COL11A1, MAPKAPK2, G6PD, CYP2A6, PIR, GPX2, CKB,
AP2B1, CXCL8, SORD, AKR1C3, CYP2B7P

Decreased expression (24):
HOPX, KRT7, ATG3, IFI27, DCN, NFIB, VCAN, DHRS2, HPGD, PDGFRA, EFEMP1, SERPINA1, FBP1, SFRP1, SPRED2, TNS3, PTGDS, APOD, WIF1, ETV5, NT5E, SESN1, MEIS1, CDH3
